Organism: Mus musculus
Source: Enrichr library Disease Perturbations from GEO
Set type: genes differentially expressed in disease samples or models against controls
Resource: http://www.ncbi.nlm.nih.gov/geo/

Up-regulated or higher (436):
Coch, Pcdh1, Dppa3, Prag1, Castor1, Tapbp, Snhg14, Sfrp2, Fndc3c1, Trpv2, Adgrl2, Irs1, Dusp14, Zfyve1, Cthrc1, Pdlim2, Il33, Cd276, Marveld2, Sub1, H2-Q7, Unc45b, Pgap1, Vgll3, Pmp22,
Pim2, AI661453, 9130008F23Rik, Dusp4, Cnn1, Gadd45g, Sesn3, Tspan2, Prnp, Tgfb1i1, Peg10, Ybx2, Nmi, C77673, Csrp1, Gpx8, Mep1b, Timm8a2, Smim3, Isg15, Slc25a24, Klf6, Plekha2, Unc5b, Rnd3,
Synrg, Helz, Nefm, Wipf2, Thbs1, Efnb2, Amotl1, Psmb8, Bmal2, Cnn2, Aass, Shb, Ghdc, Dusp3, Mir22hg, Gbp2b, Dpysl3, Tpm1, Vrtn, Fzd2, Zyx, Bmerb1, Rbm43, Sh3glb1, 9630010G10Rik,
Tmem54, S100a6, App, Zscan4a, Tnfrsf12a, Gm21283, Emb, Calcoco2, Hmgn3, Magea9, Tmcc3, Amotl2, Tgtp1, Neurod1, Krt19, Galnt7, Ecscr, Irak3, Pxdn, Arap2, Uty, Nt5c, Nrep, Ina, Gbp7,
Pkia, Zic5, G2e3, Dok2, Cdh2, Pnma5, Rnf128, Myl9, Duxbl1, Peg3, Kpna4, Mt4, Pitx2, Sfi1, Kctd12b, Lgalsl, Rian, Lgals1, Sertad4, Cyb5d1, Slc5a4b, Pdpn, Fgf5, Serinc5, Lrrc45,
Impact, Erap1, Pou3f1, Crlf1, Glod5, Ifitm3, Plekhg2, Pgap4, Specc1, Fmr1nb, Ltb, Lefty1, Stx3, Skil, Map3k3, Tec, Rnf135, Ier3, Greb1l, Actn2, Aire, P3h4, Nxf3, 4930447C04Rik, Tcf7l1,
Cldn6, Stbd1, Gm19544, Prcd, Fkbp10, Bst2, Bhlhe40, Cbr3, Vwa5a, Magel2, Syt11, Col1a1, Tead3, Igfbp3, Aim2, Gk5, Ccng1, Tgoln1, Eif1ad8, Zfp146, Tagln, Anxa5, Pdgfrl, Lonrf1, Ugt8a,
H2-T22, Zrsr2-ps1, Gm16233, Slc66a1, 9930031P18Rik, Ddx3y, Pls3, Calml4, Anxa1, Fgfbp1, 2210409E12Rik, Tmem123, Eif1ad6, Serpinb9b, Col4a2, Slc39a8, Atp10a, Glrx, 2610528J11Rik, Nudt11, Ccn2, Mest, Tgfb2, Cpeb4, Rp2,
Mmp2, Col2a1, Phykpl, Taf15, A130064L14RIK, Sema3c, Sox11, Zfp946, Spin2c, Dnmt3b, Acyp2, Rhox6, Kcnk6, Galnt12, Septin4, Uprt, Zfp867, Igfbp4, Frmd4b, Efemp1, Cysltr1, Podxl, Lmo4, Cited1, Bbx,
Golph3, Sall2, Nrk, Acadvl, Lefty2, Pkdcc, Tmem40, F3, Slc5a5, Dusp1, Myh3, Reep3, Ank, Slc27a2, Ptpn9, Arl4c, Parva, Pitpna, Tmem132a, Mdfic, Gbp3, Actc1, Nlrp9b, Map2k4, Mfap3l,
Cldn7, H3c2, Cdhr1, Tmem47, Thbs3, Myb, Jun, 2900054C01Rik, Perp, Shroom4, Pak1, Psme2, Parp14, Psors1c2, P4ha2, Ghr, Elovl1, Pphln1, Trim41, LOC102633824, Wls, Eea1, Zic2, Pmel, Ly6a,
Radil, Prickle1, B830008J18RIK, Selenos, Tek, Shroom2, Prss23, Ddit4, Bnipl, Magohb, Nuak1, Dsp, Fos, Tacstd2, Gsn, AA408650, Cds1, Sprr2a1, Gm9564, Parp9, Jade3, Ca2, Ninl, Rhpn2, Tspan5,
Cdkn1a, Acsl5, Setd7, Cd24a, Anxa3, Ccn4, Kcnk1, Nefl, Itm2a, Selenop, Cyct, Chd7, Gpx3, Krt8, Id2, Adam19, Otx2, Pank3, Stc2, Bscl2, Slc40a1, Sh3bgrl, Rab34, Crym, Fst,
Retreg1, Tmem45a, Ldhc, Bpnt2, H19, Ifi35, Tmem98, Bnip3, Fthl17-ps1, Card10, Malat1, Ca4, Trim12c, Notch3, Cald1, Cxcl16, Klhl13, Rbp1, Fgf13, Fam107b, Gbp2, Gja1, Plscr3, Ccn1, Tgoln2,
Crabp2, Dcxr, Serpine2, Smtnl1, Sema3e, Lpar4, C77648, Nnat, Carhsp1, LHFP, Prom1, Wt1, Cyb561, Patl2, Clu, Diaph2, Sertad2, Meg3, Morc4, Mxra8, Eif2s3y, Zmat5, Cav1, T, Tax1bp3,
Stk26, H4c3, Sp5, Tes, Rdh11, Zp3, Cdc50b, Pwwp3b, Irs2, 8030447M02Rik, Col5a1, Krt7, Alyreffm10, Reck, Pm20d2, Uba1y, Rhbdf1, Irgm1, Tex19.1, Irf1, Igtp, Dll3, Gca, Sos2, Tmem97,
Krt18, Phldb2, Parp10, Usp26, Gprc5a, Slfnlnc, Acta1, Snhg3, Phlda1, Prtg, Lrp2, Ankrd50, Ccno, Usp25, Lpp, Pfkfb3, Selenon, Prss8, Rhox9, Rab30, Ceacam20, LOC100504348, Plin2, Tspan7, Pi4k2b,
Acsl4, Parp12, Lpar6, Firre, Esrp1, Smoc1, H3f3b, Serpine1, B2m, Plcxd1, Slc16a3

Down-regulated or lower (164):
2310030G06Rik, 4930422N03Rik, 4930444M15Rik, Abcb6, Adgrd1, Aff1, AI835735, Ampd3, Arhgap9, As3mt, Atf5, Atg9a, Bahcc1, Bcl3, Bdh2, Bivm, Bmp4, Calb2, Ccnd2, Cdkn1c, Celsr1, Cisd3, Clgn, Cobl, Cotl1,
Cpt1a, Ctrl, D1Pas1, Def6, Dyrk3, E2f2, En2, Ephb3, Esrrb, Etv4, Exoc3l, Fam178b, Fblim1, Fbxo2, Fcgr2b, Fgf18, Fhod3, Frmd4a, Fzd5, Gbx2, Gjb3, Gjb5, Gli1, Gli2, Glul,
GM10047, GM19558, Grb10, Grtp1, Gsta3, H1f0, H60a, Hal, Hck, Hes1, Hibch, Hspb6, Ift140, Ift70b, Igsf21, Ildr1, Inhbb, Irf2bpl, Itpka, Kank4, Kdelr3, Khdc3, Kif26a, Kifc3, Klf4,
Lamc1, Lcmt2, Ly75, M1ap, Manba, Map10, Mir124a-1hg, Mlh3, Mov10l1, Mras, Msc, Mymx, Myo1f, Nek9, Nkx6-3, Ntpcr, Nup42, Nynrin, Ooep, Pakap, Pars2, Parvb, Pask, Pcolce, Pde9a,
Phf11d, Phlda2, Pla2g5, Polr3gl, Pou4f2, Ppm1j, Ppp1r15b, Prdm14, Pros1, Rab23, Rab29, Rarg, Rasa3, Sdr39u1, Sema4a, Sema5b, Septin1, Serpinb6c, Sfrp1, Sgms2, Sh3bp1, Skor1, Slc29a1, Slc30a1, Slc47a1,
Slc66a2, Smarcd3, Smim19, Sox1, Spire2, Spry4, Ssbp4, Stag3, Stk31, Stmn3, Tamalin, Tbx3, Tcaim, Tcf15, Tcl1, Tdrp, Tet2, Tex11, Tex15, Tfeb, Tgfbi, Tgm1, Thy1, Tle5, Tmem14a,
Tmem181b-ps, Tmem181c-ps, Tmem185b, Traf3ip2, Trf, Trim63, Triml1, Tubgcp3, Usp21, Vegfc, Xlr4c, Zfp423, Zfp704, Zmat4

Gene list: Huntington's disease DOID-12858 mouse GSE26001 sample 720
Study: GSE26001
